Organism: Homo sapiens
Source: Harmonizome dataset CM4AI KOLF21J CRISPRi Gene Perturbation Atlas
Set type: gene perturbation
Association: gene-gene perturbation associations by differential expression of gene A following perturbation of gene B
Measurement: gene expression by RNA-seq

Increased expression (266):
TNFSF13B, NPPC, ADCK5, TRIM10, ZEB2, RRAD, NEU4, GABRA1, SIRT4, TAL2, ZNF236, ADGB, LY6G6F, SLC26A7, COLEC10, MAP1LC3C, POMC, PCDHA8, SLC35D3, OR2A1, OR2A25, FAM153A, WEE2, TMPRSS11F, IL4I1,
ZACN, NYAP2, NOTUM, TDRD6, SLC10A6, CLCF1, DDX53, IL23A, BTBD19, PODN, DHRS2, EBI3, GRM2, R3HDML, ICAM4, PSTPIP1, HEATR9, PODNL1, TNS4, ARRDC5, UBA7, KCNIP3, MEIKIN, DPPA3, MUC20,
CRYGN, B3GNT8, PRDM16, CHD5, PGBD4, LOXL4, PCDHB10, KIF1C-AS1, PLAAT4, TENT5C, NECTIN4, ERBIN, DEFB108B, ERVW-1, TMOD4, PCDHGA9, MCHR1, TAF9B, SMPX, WDR64, CCDC198, GK3, C17orf113, CFAP97D2, CTXND1,
PVALEF, SMIM43, SMIM31, AKAIN1, CIBAR2, PEAK3, CFAP107, CCDC163, GPRASP3, GCK, PIRT, CCR9, C1QL3, NHLRC4, SCRT2, WASL-DT, CLIP4, PRRG2, BBS5, THPO, DAO, CCR6, LGALS7B, S100G, OVOL1,
NHLH1, ASB9, C10orf53, IMPG2, ABCA9, OSTN, C4orf50, PXDC1, NPIPB8, ZAR1L, VCX3A, SPAG4, CLDN2, LANCL3, DNAJB13, RASGRP3, SERPINA5, VWA3A, LYL1, OR2F1, IL19, MLIP, ZFP92, KLK5, LSMEM1,
CLEC9A, P2RY13, HCLS1, EMP1, RNF112, DNAH10, CERKL, UBL7, CDHR4, IL21R, GOLGA6A, OLFML1, IL36R, CYP26B1, POU2AF1, ACSBG2, CYP2C18, ETV3L, WNT3, CCDC78, PLA2G5, SFTA2, EOMES, TTC29, SNAP91,
NICN1, GOLGA8H, GCNT3, PCSK2, PCSK1, HLA-DMB, OSR1, INSM1, BCL2L10, PLCD4, TMPPE, CDH22, MYLK2, EFCC1, ABLIM3, SERPINB8, DDI1, EIF4E1B, VILL, AMER3, KPNA7, FCN3, PTCRA, GALNT15, TRPM8,
CD8A, HSPB9, IFIH1, TMIGD3, ALOX15B, LAMP5, RGN, PLGLB1, RHAG, EPO, SCN3B, PIK3C2G, SLC51B, BMX, HSPB2, NELL1, TMEM156, PADI2, CASR, FNDC8, ATP6V0D2, SNTN, GPR179, RTN4RL1, DUSP3,
RNF141, CYP3A7, ARG1, ST13, GAS2, MKS1, PSMD14, WSB1, RPF2, SLC17A7, XIRP2, IGFL4, ZNF782, SUPT5H, CGNL1, F13A1, GAB1, EEF1G, DHFR, ELOVL7, TMEM266, KCNJ14, PRRX2, HAUS6, VIPR1,
NREP, KIF5C, FGF14, SDK1, RAB1B, RTTN, INTS7, MRPL49, CMAS, GNA13, UBE3D, DAP, METTL25, CDK5R1, TRIM54, TMBIM1, B4GALNT4, CCDC134, POP1, NR2E3, KIFC2, HYAL1, CCDC22, CGREF1, BST2,
HBEGF, SYNJ2BP, SRRM4, ARMC2, FAM32A, CBL, EPHA2, CIPC, NFYA, RBM12, UBXN11, XPO7, ING2, STXBP6, ADPRM, PCK2

Decreased expression (141):
SHD, IL32, PRMT5, SLC34A2, STARD5, SFN, PTGDR, KANK4, SACK1G, CES3, CFAP144, PCDHGB1, SOX21, CERS3, BTLA, SH2D5, PARP10, ZSCAN22, MKX, RNF135, ASNS, LRRIQ1, ITIH2, ASB13, SNAI1,
SULT1A2, HIGD1B, IFI27, QRFPR, CDC20B, CDHR1, TLR3, HAO2, GBA1, GDPD4, TSPYL2, INPP1, H2AC20, XKR7, C2orf72, HLA-G, CNRIP1, NLRP14, CNTNAP1, CAMTA2, SPATA1, TRHR, DRD4, FOSL2, LCAT,
ADCYAP1R1, NSD2, HK1, MIF, DPYSL2, PPARD, TRIM8, NUDCD3, CCDC61, GALNS, SNRPG, TMEM167A, PDE1C, GMPPB, KCP, ECRG4, WDCP, IDH1, WDR83, MTMR2, BSPRY, PRX, TRAPPC10, ITGB3BP, ACADVL,
GALNT4, TRMT1, KBTBD4, GRIN2A, PDCD2L, JUN, MVP, UCHL1, ZNF614, SORBS2, SHANK2, NR2F6, TMEM260, MCAM, RHPN1, PACRG, NAV2, FBXW12, ABCD3, CAB39, ATP5F1A, CPN1, TM9SF3, RBBP7, MSN,
SCN8A, SYT11, TRMT10C, TSFM, DRG1, TIMM9, HNRNPA3, RINT1, PLCH1, RRP15, RYR1, DBNDD1, ENKUR, LMLN, PPP1R1C, NEK3, C1orf216, DPY19L2, TMSB15C, ETFBKMT, EFNB1, SEMA4A, ZC3H12A, ARMC7, GPSM3,
EFR3B, ADA, SNRPD3, IFNLR1, ODAD3, ZNF777, WDR70, FAAP20, TOMM7, NAPB, TLL1, CLMN, PTOV1, LTA4H, ZDHHC21, OPRD1

Gene set: ADAMTS10
ADAM metallopeptidase with thrombospondin type 1 motif, 10. This gene belongs to the ADAMTS (a disintegrin and metalloproteinase domain with thrombospondin type-1 motifs) family of zinc-dependent proteases. ADAMTS proteases are complex secreted enzymes containing a prometalloprotease domain of the reprolysin type attached to an ancillary domain with a highly conserved structure that includes at least one thrombospondin type 1 repeat. They have been demonstrated to have important roles in connective tissue organization, coagulation, inflammation, arthritis, angiogenesis and cell migration. The product of this gene plays a major role in growth and in skin, lens, and heart development. It is also a candidate gene for autosomal recessive Weill-Marchesani syndrome. [provided by RefSeq, Jul 2008] (NCBI Entrez Gene Database, 81794)
